# DNMT3B

Organism: Homo sapiens
Source: Harmonizome dataset LINCS L1000 CMAP CRISPR Knockout Consensus Signatures
Set type: gene perturbation
Association: gene-gene associations by differential expression of gene A following perturbation of gene B
Measurement: gene expression by L1000 assay

DNA (cytosine-5-)-methyltransferase 3 beta. CpG methylation is an epigenetic modification that is important for embryonic development, imprinting, and X-chromosome inactivation. Studies in mice have demonstrated that DNA methylation is required for mammalian development. This gene encodes a DNA methyltransferase which is thought to function in de novo methylation, rather than maintenance methylation. The protein localizes primarily to the nucleus and its expression is developmentally regulated. Mutations in this gene cause the immunodeficiency-centromeric instability-facial anomalies (ICF) syndrome. Eight alternatively spliced transcript variants have been described. The full length sequences of variants 4 and 5 have not been determined. [provided by RefSeq, May 2011] (NCBI Entrez Gene Database, 1789)

Increased expression (250):
IFI27, TUBB6, KRT14, XIC, HSPA1A, MX1, LAMC2, LSM5, TM4SF1, ISG15, HSPB8, KRT17, ABCC5, CDKN1A, OAS3, TENT5A, IL32, SNAP25, CD55, SIK1, FABP5, TACSTD2, KLK10, NFATC3, MYO1B,
RRS1, KLK11, FGFR1, GAB2, SPRR1B, HSPA6, KLF6, DOCK9, CCN2, AREG, DSP, S100A2, COL15A1, INPP4B, SFN, OAS1, HMOX1, GCNT3, LAMA3, IFIT3, KRT7, EGFL6, SPRR2B, LAMB3, KRT16,
AMIGO2, FABP4, CXCL2, MAP4K4, PARP12, SMC1A, SPRR1A, SYT1, NEAT1, RELB, CADM1, CRCT1, MYC, MT1E, TRIM29, FMOD, KRT6A, ALDH7A1, PERP, KRT18, STK10, IFI6, IFI44, DDX3X, DKK1,
HSPH1, SLC12A2, KRT5, SERPINB5, EMP1, IFIT1, KRT6B, CXCL10, ADRB2, COL16A1, DUSP7, GSTP1, RASA4, SLC6A14, TJP2, KDM6A, ZBED2, CD93, EGR1, TPPP3, IFI44L, ITIH5, GOLGB1, ACKR1, APOLD1,
PNN, LAMP5, RHCG, TIPARP, SLC31A2, SPRR3, ASNS, JMJD1C, HSPB1, COL14A1, TNFRSF10B, CDH1, PRSS3, ANO1, RRAD, FILIP1L, PKD1P1, OGA, CDH5, SLC38A1, TSPAN8, GOLGA8A, EPHA2, UBR4, CCNA2,
S100A10, GOLM1, BAG3, HSPA8, AKAP8, KRT1, DSG1, MX2, NCALD, NPIPB3, DUSP5, S100A14, MVP, DSG3, DYNLL1, CLTB, CDK5RAP3, GARS1, ECM1, MICAL2, NFKBIA, GPRC5A, UPP1, DNAJB2, LY6D,
IRS2, DDX21, SERPINB4, NR4A1, FBXW7, PLXND1, MFAP5, ELF4, AMOTL2, GNAS, SPAG9, MYO6, SQSTM1, OSBPL2, MT2A, NPC1, PEG10, CRABP2, ETS2, IGF2R, SPATS2L, TIMP1, IGF1R, RBM5, SAMD9,
PCSK5, PKP1, CXCL5, MARF1, ZNF185, LYPD3, MT1G, MT1H, ZDHHC11, SLC20A1, PELI1, IGF2BP2, TAP1, AQP1, ZNF638, SETD5, ITGAV, HTATIP2, AOPEP, TAC1, THBS4, CAPN2, OGT, TFPI2, PIEZO2,
S100A11, TUFT1, ATP1B3, IL6, STK26, FOSB, MCL1, MCM2, ASS1, PRKD2, SOX4, NDE1, ITGA6, EZR, MGLL, FHL2, DEFB4A, KLK5, HIP1R, HBEGF, C2CD2, NPIPA1, SEMA3C, SGK1, OASL,
IGF1, SFRP4, AFF1, FGFBP1, HERC6, IVL, LMCD1, ARL4A, MAST4, EGR2, FOXJ3, STAT1, WNK1, ADGRG2, LAMA2, TAX1BP1, ABCA12, FAM50A, APOD, TMPRSS11E, SASH1, JUNB, OAS2, SLC39A6, RFX5

Decreased expression (249):
RPS4Y1, LTF, EIF1AY, KDM5D, PRKAR2B, SSBP2, S100A9, TMEM158, S100A8, CHI3L1, TFPI, COL1A2, SAMSN1, NTS, IGFBP5, DCXR, PDIA3, ITGAE, BIRC5, RPA3, TIMM22, DEFA4, LTBP1, DDX3Y, TMEM38B,
CEACAM8, TMT1A, HP, SV2A, SLC3A1, BPI, POLR2L, APMAP, AKR7A2, KIF20A, CLC, CRLF1, SLC5A6, ADD3, KRT19, DHRS3, FASN, EFEMP1, PLPBP, FGFR3, NUCKS1, CAMK2N1, NR2F1, CCDC85B, CTSK,
B3GNT1, AK4, VCAM1, PBX1, TMEM14A, ALDH3A2, PLAAT4, CAMP, HADHA, DCK, DPYD, PRKACB, SLC14A1, IL7R, TNC, COPS4, H1-2, MMP9, CPVL, SALL1, TRMT5, ENO2, COMMD8, TMSB15A, DHFR,
SORBS2, ERLIN2, ACAT2, MS4A3, ASCL1, INSIG1, PITX3, NSL1, NES, SLC4A4, PLOD2, DIRAS3, SELENOP, LOX, ADAMDEC1, CP, DLEU1, DOK5, FCN1, GPM6A, LBR, PECR, CYBRD1, HNMT, PRKCA,
SLC6A8, PRR7, SCRG1, FBXO3, IDH2, NRN1, F12, GSTM3, LMNB1, IGFBP1, FBXO11, CXCL12, ZBTB18, CETN2, GAP43, SOX11, IFT52, NT5DC2, CD302, ADH1C, GBE1, C1R, G6PD, ZBED8, AGPAT1,
MMP8, GTPBP8, DLGAP5, MKKS, MAOA, UGT2B28, SLC2A4RG, PSRC1, ORM1, CD300A, OIP5, PCYOX1, SALL2, MSMO1, PLAT, CDK14, BCL11A, RLIG1, MRPS10, RPRD1A, ALDOC, KLHDC3, TXNDC9, FMO3, NEK2,
P4HA1, AGT, SSX2IP, MED7, CA9, FAM234B, SLC16A4, APOC2, PTTG1, PPA2, NUDT11, FLOT1, PLPP3, NQO2, ITGB3BP, NRXN2, NUSAP1, PLEKHF2, LRRC17, WNT5A, C1orf54, PSPH, PADI4, NREP, TIPRL,
NDUFB5, ITGA8, H2AX, ALDH6A1, TLN1, SLC30A5, PSME1, WASF1, DLD, ASB13, PITPNC1, C7, RNASE2, SLC2A5, AKR7A3, HPGDS, PLP1, POLR2G, C1QBP, FST, CKAP4, MRPS27, CYBB, NIPSNAP2, GINS1,
CHEK2, ADAM9, FGG, APOBEC3G, ZNF580, IGLL1, FCER1A, SIVA1, SHOX2, CRELD2, PDE8B, BBOX1, RAB27A, ENPP4, HMGCR, ZDHHC4, LGALS13, ELP4, PRG2, CRNKL1, SUB1, FPR1, RNF5, ELP5, PAFAH1B3,
PADI2, RNASE6, PPP3CB, HERPUD1, PDGFRA, DHCR7, RPA2, SPARC, DCAF16, CLU, GCA, PIMREG, SPC25, LST1, BCAP29, RARRES1, TMEM168, FADS1, DPM3, RAPSN, ARHGDIB, FLOT2, EAF2, MS4A1

Link: https://ncbi.nlm.nih.gov/gene/1789
